Organism: Mus musculus
Source: Enrichr library RummaGEO DrugPerturbations 2025
Set type: genes differentially expressed after treatment with a drug or compound
Resource: https://rummageo.com/

Up-regulated or higher (573):
Pparg, Snn, Cd247, Rgs3, Sall2, REN, Ddx4, Slc26a11, Tspan13, Prss55, Chchd10, Ppp1r9a, Limch1, Odaph, Tnip3, Atl1, Sprn, Rnf157, Cd86, Stum, Gprin3, Pate1, Lyzl6, Prr35, Ppm1l,
Ets1, Tsc22d1, Camk1d, 2900026A02Rik, Prkca, Ankrd6, Efcab8, Eya2, Plscr2, Mamstr, Slc27a2, Hivep2, Rag1, Mageh1, Mkx, HLA-DOB, Ralgps1, Pygm, Cish, Camsap2, Adora2a, Clgn, Dusp2, Rtp4, Arl4c,
Frmd6, Krt39, Rbfox2, Lax1, Ccr7, Ttc8, Tunar, Mrtfa, Pglyrp2, Slc4a4, Clcn5, Rubcnl, Drc12, Slc25a53, Dscam, Itsn1, Mmp11, Dusp6, Fxyd3, Itgad, Igf2r, Hdac11, Cbx2, Sema4d, Tcf7,
Lsp1, Slc23a2, Zfp287, Col5a1, Cobll1, Trp53inp1, Ank1, Sla2, Zfp57, Sytl2, Rtl4, Slc18b1, Cplx2, Cd180, Tmc8, Adcy10, Lck, Psca, Irag1, Cd79a, Bcl11a, Tmem178b, Flt3, Cxxc5, Ttll8,
Aadacl3, Sod3, Htra3, Fsip1, Ahdc1, Sorbs1, Ankrd13d, Me3, Dpp4, Tspan2, Slc14a1, Irf2, Card11, Mapk8ip2, Synpo2, Myocd, Tril, Fat4, Bfsp2, P2ry13, Ucp1, Muc5b, Vipr1, Dnah9, Cyb561a3,
Nupr2, Whrn, Map9, Ltb, Epb41l5, Tcf7l2, Rasgrf2, Lynx1, Fam110b, Stn1, Htr1a, Carmil1, Shisa8, Eps8l2, Hoxa10, Cacna2d4, Acsl6, Thbs2, Mef2c, Lfng, Mex3b, Pgr, Bcl9l, Ccdc83, Egfr,
Scn4b, Mst1r, Azin2, Lrrc15, Cnrip1, Lrrc51, Kcng1, Kank4, Dydc2, Hmga2, Ablim1, Gpr45, Fads2, Rgs8, Prrg4, Agpat3, Wdr86, CES3, Ccdc148, Mycl, Gipc3, Sdc4, Sgsm1, Col4a1, Slc35d3,
Tmem119, Tulp4, Cdh12, Gimap8, Htr2c, Uaca, Mlc1, Itgax, Cysltr2, Plch1, Klhdc8b, Rcor2, Msi2, Cpa4, Sbk1, Lama3, Gimap4, Atp1b3, Ppcdc, Il27ra, Sesn3, Nxf3, Gpr135, Emp1, Col24a1,
Enpp6, Erc2, Blnk, Il18rap, Pou2af1, Map3k8, Myo1h, Magi2, Kcnn3, Jakmip1, Megf6, Shisal1, Plekhg1, Cgnl1, Slc38a4, Scml4, Arhgef10, Myo15a, Eya1, Icosl, Cdkn1a, Lgmn, Fam167a, Ccdc169, Satb1,
Cox6a2, Nog, Slc34a1, Sh3bp5, Slc37a2, Carmil2, Ift56, Il17rd, Il18r1, Sulf2, Reck, Rasal1, Dck, Tmtc1, Tecpr1, Cass4, Zfhx3, Trp53i11, Myh15, Slc30a4, Mapk11, Prkch, Egr1, Hdac9, Nrn1,
Prkaa2, Sema7a, Cyp19a1, Rhoh, Chst3, Evpl, Nim1k, Sh3rf1, Slc9a2, Dgke, Hilpda, Cfap44, Cecr2, Trpc3, Fscn1, Mcoln2, Nfatc2, Igsf10, Camkv, Lrp2, Gphn, Ankrd33b, Ptprb, Hes1, Myof,
Ebf1, Lca5, Sorcs2, Pcsk5, Havcr2, Calcrl, Rgl1, Ppp1r16b, Itga9, Aff3, Art4, Lpp, Tmem150c, Mctp2, Pkd1l3, Nrgn, Stk17b, Mrgprd, Parva, Fgf13, Etv5, Ly6d, Phlpp1, Shisa7, Irf4,
Tmem25, Gfra1, Card6, Bdh1, St3gal6, Grap2, Irf7, Cspg4, Greb1, Tnfsf11, Lat, Cd6, Fezf2, Elfn1, Scel, Igf2bp1, Mycn, Rnf122, Nlrp5, Igll1, Mog, Il7r, Plekha6, Slamf6, Nhsl1,
Nlrc3, Ca1, Colq, Marcks, Fbn1, Rara, Myl4, Arl5c, Ccl5, Rilpl1, Vpreb3, Prrt3, Ephb2, Unc5c, Foxo1, Epb41l4b, Cd33, Sdc1, Icos, Slc9a9, Adamts6, Pappa, Pag1, Nsg2, Gfra2, Mmrn1,
Kbtbd11, Ephb4, Klhl4, Arpp21, Slc60a1, Grip1, Mzb1, Unc79, Eml6, Gprc5b, Shisa2, Zdhhc15, Tmem268, Smad7, Il12a, Ldlrad4, Prdm1, Lzts1, Gabbr1, Il2rb, Pde4c, Ggt5, Zcchc24, Mpdz, Sema3d,
Cracdl, Adamts16, Ehd3, Crip1, Mn1, Mypn, Pax5, Il1r2, Ccng2, Muc4, Cd96, Pgap4, Kcna10, Aire, Dennd5b, Mef2a, Camk2d, Spata20, Egfl7, Kmo, Acsf2, Carns1, Gpr25, Tns1, Blk,
Ermap, Tll2, N4bp3, Cfap276, Bank1, Nemp2, Prag1, Frem3, Patj, Hspg2, Chi3l1, Mybpc1, Slc18a1, Cmya5, Etv1, Arhgap12, Bst1, Ifnlr1, Il10ra, Retreg1, Atp4a, Chrm3, Chst15, Lrrc4c, St6gal1,
Sag, Sspn, Tlr7, Clcf1, Abca1, Uchl1, Fads3, Xaf1, Ptp4a3, Tmem163, Tdrd9, Sema6d, Tbc1d10c, Frmd5, Rhoq, Hoxb13, Lmntd1, Hcar1, Pxdc1, Sv2a, Rsph9, Nmrk1, Add2, Atp1b1, Tyro3,
Nfkbiz, Hmcn2, Ppp3cc, Maml3, Col27a1, Sln, Col19a1, Myo5c, Plekhg2, Cd19, Unc45b, Slc6a3, Dntt, Arhgef9, Zfp36l1, Crybg1, Hgd, Sstr2, Il17re, Ahrr, Spats1, Btla, Ptk6, Enam, Klf3,
Tmem121, Plekha7, Mta3, Evl, Dusp5, Sparc, Pde2a, Tapt1, Dzip1, Ypel3, Klhl30, Col4a4, Smim10l2a, Bcl2l11, Trim71, Traf4, Nyap2, Ccser1, Gpat3, Ccnd3, ZNF660, Rnf141, Zfp36, Prtg, Il17d, Rbms3,
Ypel1, Mtss1, Rbfox3, Zc3h6, Akap12, Aqp1, Best1, Slc12a7, Adam2, Lef1, Tpm4, Mcoln3, Gpr171, Dkkl1, Tifa, Il1r1, Zfp2, Sidt1, Zcchc18, Begain, Trdn, Pkp1, Epha2, Cacnb1, Dyrk2,
Clnk, Tmem108, Tpk1, Vpreb1a, Maml2, Tbxa2r, Cd28, Krt12, Pde4b, Myl10, Ptk2, Tert, Dok2, Drc7, Samd7, Tspan6, Ipcef1, Vsig2, Mylpf, Msh5, Paqr5, ZNF831, Gimap1, Tnfrsf13c, Pde3b,
Apbb2, Clvs1, Notch1, Mx1, Pear1, Cnn3, Lpar1, Bach2, Msln, Masp2, Jam2, Foxi1, Tm6sf2, Clic5, Ninl, Lifr, Kndc1, Rag2, Kcnv2, Spta1, Csrnp1

Down-regulated or lower (768):
Aacs, Aatk, Abca7, Abcb10, Abcc4, Abcd2, Abcd3, Acaa2, Acot7, Acot9, Acsl1, Actn1, Adam15, Adap1, Adgre5, Adissp, Adss1, Afap1, Aggf1, Agpat5, Agps, Ahsa1, Prg3, Ak4, Alas1,
Aldh4a1, Aldh9a1, Aldoa, Alox5ap, Alpk1, Als2, Amfr, Ammecr1, Amot, Ampd2, Ankrd12, Ankrd27, Anxa1, Anxa2, Anxa3, Anxa5, Ap1s2, Ap3s1, Ap5b1, Apmap, Apoe, App, Aprt, Arap3, Arcn1,
Arel1, Arfgef1, Arid3a, Arl1, Armcx3, Arpc1b, Arsb, Asah1, Asap1, Atf6b, Atg12, Atg3, Atp11a, Atp2b1, Atp5if1, Atp6ap2, Atp6v0a1, Atp6v0c, Atp6v0d1, Atp6v1a, Atp6v1b2, Atp6v1e1, Atp8b4, Atrn, B4galnt1,
B4galt4, B4galt6, Bace1, Bag3, Baz1a, Bcat2, Bcorl1, Bet1, Bid, Bin2, Bms1, Brip1, C1galt1c1, C1qtnf12, Cables1, Calm1, Calr, Calu, Camk1, Canx, Card9, Cask, Ccdc125, Ccdc88a, Ccdc88b,
Ccpg1, Ccr2, Cd200r1, Cd63, Cd9, Cdc42ep4, Cdk2ap2, Cdk5rap3, Cebpa, Cebpb, Cebpd, Cebpe, Cemip2, Cep128, Cep350, Cep85l, Cept1, Cers6, Cfp, Chd7, Chlsn, Chst11, Chst12, Chst13, Cited2,
Ckap4, Cldn15, Clec11a, Clec12a, Clec5a, Clec7a, Clint1, Cndp2, Cnnm2, Coasy, Copa, Cope, Coq9, Cox17, Cox7b, Cpa3, Cpne2, Cpq, Creb3l2, Creg1, Creld2, Cs, Csf1r, Csf2rb, Csf3r,
Csgalnact2, Cst7, Ctbp2, Ctdspl, Ctnnd1, Ctsd, Ctsg, Ctsh, Ctsz, Cyba, Cyrib, Daam1, Dach1, Daglb, Dapp1, Dars1, Dbi, Dclre1a, Dctn1, Ddost, Ddx1, Ddx10, Ddx49, Def8, Dennd2d,
Deptor, Derl1, Dgkg, Dhx29, Dhx38, Diaph2, Dio2, Dlat, Dmxl2, Dnajb11, Dnajb9, Dnajc25, Dnajc3, Dnase2a, Dock1, Dock5, Dohh, Dpp9, Dram1, Dstn, Ebi3, Ebna1bp2, Ebp, Ecsit, Edem1,
Edem2, Efhd2, Egln3, Ehbp1l1, Lbp, Eif2b4, Eif3a, Eif3g, Elane, Eloa, Elovl1, Emilin1, Emilin2, Epb41, Epx, Erlin1, Ern1, Ero1a, Ero1b, Erp29, Erp44, Etfa, Etfb, F10, F13a1,
Fam107b, Fam20b, Fam222b, Far2, Farsa, Fdps, Fermt3, Fes, Fgl2, Fkbp11, Fkbp2, Fkbp4, Flna, Flnb, Flot2, Fndc3b, Fosl2, Foxn2, Frrs1, Frs2, FTL, Ftsj3, Fut4, Fut8, G6pc3,
G6pdx, Gaa, Gadd45b, Galns, Galnt6, Gata2, Gatm, Gca, Gfi1, Ggh, Glipr1, Glrx, Gmppa, Gmppb, Gnai3, Gng12, Golga2, Gorasp1, Gorasp2, Gpc1, Gpc3, Gpr160, Gpx1, Grb10, Gria3,
Grk3, Grn, Gse1, Gsto1, Gtf2e2, Gtpbp4, Gusb, Gsr, Gxylt1, Gyg1, Gys1, H2aj, H6pd, Hacd2, Hbs1l, Hcfc2, Hdgf, Hdhd2, Hdlbp, Hdc, Hexa, Hipk2, Hk1, Hk2, Hk3,
Hnmt, Hnrnpll, Cpd, Hp, Hsd11b1, Hsd17b1, Hsd17b11, Hsdl1, Hsdl2, Hsp90b1, Hspa13, Hspa2, Hspa5, Hvcn1, Hyou1, Ica1, Idh1, Ifi30, Ifngr1, Igf1r, Igsf6, Ikbke, Ikzf2, Il11ra1, Il15,
Il6ra, Impa1, Inf2, Irak3, Irak4, Itga2b, Itga6, Itgam, Itm2b, Itm2c, Itprid2, Itpripl2, Jdp2, Kcnab2, Kcnip3, Kcnj2, Kcnk12, Kdelr2, Khk, Kif13a, Kit, Klf9, Klhl23, Klhl5, Kri1,
Krt18, Lamp1, Lamp2, Lamtor2, Lamtor4, Lcp2, Ldha, Ldhb, Dld, Ldlrad3, Ldlrap1, Lgals1, Llph, Lman1, Lman2, Lmo2, Lmo4, Lonrf3, Lpgat1, Lrpap1, Lrrc59, Lrrk2, Lta4h, Ltb4r1, Ltbr,
Ltv1, M6pr, Magt1, Man2a1, Man2b1, Man2b2, Manf, Mapkapk2, Mapkapk3, Marveld1, Mat2b, Matk, Mcf2l, Mcfd2, Mctp1, Mcu, Med21, Mefv, Megf8, Megf9, Metap2, Mfn2, Mfsd1, Mgam, Mgst1,
Mia3, Micu1, Mitf, Mlec, Mlkl, Mlxipl, Mocs1, Mgat2, Mogs, Morf4l2, Mospd3, Mpc1, Mphosph10, Mpo, Mrpl33, Mrps27, Ms4a2, Msantd3, Msrb1, Mtf1, Mtus1, Muc13, Myb, Mycbp2, Myl12b,
Myo1f, Naa38, Nadk2, Nagpa, Nans, Napsa, Nars1, Nbas, Ncam1, Ncf1, Ncf2, Ncln, Ncoa4, Ndufb10, Ndufb5, Neurl1a, Nfam1, Nfe2, Nfe2l2, Nfxl1, Nhsl2, Niban1, Nin, Nkg7, Nln,
Nmt1, Nqo2, Nrg2, Nt5c3, Nucb1, Nucb2, Nudc, Nudt3, Nup107, Nup50, Nxn, Ocrl, Ogfrl1, Olr1, Orai1, Os9, Ostf1, Ostn, Otud6b, Oxr1, P2rx1, P4hb, Pabpc1, Pafah2, Palm,
Pals2, Papss2, Parl, Pcyox1, Pcyox1l, Pcyt1a, Pdcd4, Pde4a, Pdia3, Pdia4, Pdia5, Pdia6, Pdk3, Pdlim7, Pepd, Per3, Pex26, Pfkp, Pgam1, Pgd, Pglyrp1, Pgm1, Pgp, Pgs1, Phka2,
Phkb, Pigq, Pik3cb, Pip5k1b, Pkm, Pak1, Pla2g4a, Plaur, Plcb2, Plin2, Plin3, Plod3, Plpp5, Plppr3, Pmvk, Pnkp, Pnpo, Poglut2, Polr2i, Polr3g, Polrmt, Ppib, Ppic, Ppig, Ppm1h,
Ppp1r3e, Ppt2, Pram1, Prdx5, Prkar2a, Prkar2b, Prkci, Prkcsh, Prodh, Prpf31, Prss57, Prtn3, Psat1, Psmd2, Psmd7, Pstpip2, Ptgr1, Ptgr2, Ptgs1, Ptpru, Pxylp1, Pygl, Rab21, Rab27a, Rab31,
Rab32, Rab38, Rab3d, Rab3gap2, Rab44, Rab6a, Rab9, Ralb, Rap1b, Rars1, Rasa2, Rffl, Rflnb, Rgcc, Rhob, Rhobtb3, Rassf4, Rin3, Rinl, Ripk1, Rnaseh2c, RNASET2, Rnf125, Rnh1, Rnpep,
Rpe, Rpia, Rpn1, Rpn2, Rps6ka1, Rps6ka2, Rrbp1, Rreb1, Rrp12, Rrs1, Rsbn1, Rtn3, Ruvbl2, S100a1, S100a11, Sar1b, Scyl1, Sdf2l1, Sec23b, Sec24d, Sec31a, Sec61a1, Sel1l, Sele, Selenof,
Selenom, Selenos, Sem1, Sema6b, Serp1, Serpine2, Serpinf1, Sgms2, Sh2b2, Sil1, Sirpa, Ski, Slc18a1, Slc18a2, Slc22a4, Gda, Slc26a1, Slc31a2, Slc35b1, Slc35c1, Slc35h1, Slc37a4, Slc38a12, Slc39a7, Slc3a2,
Slc48a1, Slc71a2, Slc75a1, Slc7a8, Slc8b1, Slco3a1, Slk, Slpi, Sltm, Smpdl3a, Snapc4, Snx18, Soat1, Sord, Sort1, Spcs2, Spi1, Spout1, Sptlc2, Srgn, Srm, Srp19, Srp72, Ssr1, Ssr2,
Ssr3, Ssr4, Stim2, Stom, Stt3a, Stt3b, Stx7, Stxbp2, Stxbp5, Sun2, Surf4, Svip, Syce2, Syne1, Tacc1, Taldo1, Tank, Tbc1d13, Tbc1d15, Tbc1d2b, Tbc1d9b, Tbl2, Tceal8, Tcn2, Tent5a,
Tet2, Tex2, Tfec, Tfr2, Thop1, Tiam1, Tie1, Tkt, Tm7sf3, Tmbim6, Tmed10, Tmed2, Tmed3, Tmed9, Tmem165, Tmem170b, Tmem205, Tmem248, Tmem273, Tmem38b, Tmem39a, Tmem50b, Tmem97, Tmem9b, Tmsb4x,
Tmx4, Tnfaip2, Tnfrsf1a, Tnfrsf1b, Tnfrsf21, Tnfsf13, Tnip1, Tom1, Tomm40, Top1mt, Tor1a, Tor3a, Tpi1, Traf3, Trappc3, Trerf1, Trim45, Trub1, Tspan31, Tspan5, Tspo, Tspoap1, Tuba8, Tvp23b, Txndc5,
Tyrobp, Uap1, Uap1l1, Uba5, Ube2g2, Ube2w, Ubxn8, Ufl1, Ufsp2, Uggt1, Unc119, Uqcrc1, Usb1, Uso1, Utp14a, Utp4, Vamp8, Vapa, Vcam1, Vill, Vim, Vma22, Vps13c, Vps37b, Vsir,
Wdr3, Wdr46, Wipi1, Wls, Xbp1, Xk, Xylt1, Ybx1, Ybx3, Ypel2, Ywhag, Zbtb16, Zbtb7b, Zcchc17, Zfp516, Zfp710, Zfp830, Znhit1

Set: GSE147662 0 V 4 NICOTINAMIDE MOUSE
Study: GSE147662
